Silenced gene: OXER1
Species: Homo sapiens
Database: CM4AI KOLF21J CRISPRi Gene Perturbation Atlas, Harmonizome

Up-regulated genes (267):
ZNF285, RASAL3, PRR15L, ST18, LOXHD1, CRYGB, PVALEF, PIK3C2G, MAEL, SMIM43, XPOT, TNFRSF13B, AMER1, DNAAF1, FDXR, NT5DC4, CACHD1, PAX7, DRD4, MSANTD1, SNTN, GPRC5A, SLC28A2, RBBP8NL, KRTAP5-11,
TRMU, RTN4RL1, KDM2B, EIF2S3B, LBP, MUSK, TACSTD2, CD34, ANKRD7, FOXA2, PADI1, RSPH10B, C11orf16, ZFR, MRPL11, AMER3, PODNL1, ABLIM2, PDE6A, CDH10, GUCY2F, SLC25A41, GML, POTEE, TFAP2A,
MAGED4, ARHGAP20, LKAAEAR1, LYG2, CIMAP2, SPATA9, FAM240C, POTEF, CCDC83, IFIT1B, ROBO2, DDR1, CYP2C8, TFIP11, SLC7A4, HOOK1, TNKS2, ELAVL4, BID, GLYR1, SLC39A12, FBXO40, TMEM38A, SSTR5, MZB1,
MYSM1, TMEM190, POTEI, DNAH6, WEE2, MCCD1, CLIC3, GOLGA6C, KCNJ15, SPDYC, RGS8, ABTB1, RFX8, C20orf144, CERKL, C16orf78, AKR1C8, PLA2G2C, CNTNAP4, GOLGA8S, ASCL3, SLC6A4, PAIP2B, GIPC3, GPR132,
FKBP11, SSRP1, GFRA3, GJB4, SLC35F2, CCNA1, TAS2R19, PCDHB11, FAM209A, APLNR, MID1, TRPA1, STARD9, DNAH1, FRG2C, ZMYND10, ISL1, CA1, IL37, BET1L, PXDN, EFCAB3, AANAT, ZBTB24, ZNF774,
SBSN, GPR101, KHDC3L, P2RY2, S100A14, TMEM31, CDK3, PINLYP, TSPAN1, TAS2R31, TMEM40, PIWIL1, ORM2, SULT1E1, STAM2, CD8B, SCLT1, ART1, ZIC3, ROPN1L, KCNJ4, C3orf80, CAPN9, RBM22, DNAAF8,
KCNC2, ERAP1, TANGO2, KLF1, SIN3A, SH3TC2, MYO16, CCL27, GOLGA6L4, C7, SMIM7, MKRN3, TMEM88, MARS2, CELA2A, SELL, NWD1, TXLNB, PIGZ, MYH7B, PCDHGA9, U2AF1L4, CLEC12A, AJM1, IL1B,
ZMYM6, TM4SF19, IL9R, RNF113B, PHACTR3, SLC4A1, SRGAP2B, SEC24C, KCNH3, OR52E5, BCL2L15, INHBB, MYPN, PIGG, PALB2, GJD2, GBP6, PTH2, PDE4DIP, RBM26, ANXA9, ICAM5, DVL3, AKNAD1, RSPH4A,
SIGLEC9, LY6G6D, KNDC1, C9orf152, P2RY6, CMTM5, USP51, CCDC87, C9, ETV7, PDCD1LG2, MEIOB, TEX46, TLR1, LOC124900192, TMEM235, DUSP29, ZC3HAV1, CFAP73, GPX1, DLX3, NTSR2, PCDHGA7, MC4R, SCML4,
CASQ2, CCDC190, PRF1, RIGI, THEMIS, PRDM12, PTPDC1, TEKTL1, IL5, TEX13C, OR52P1, SLC22A8, RPL35, LRRC3C, BTBD3, OR6B1, TOMM20L, ASB17, SPHKAP, PTPRH, C2orf78, SLC25A22, FPGS, NKX3-2, KCNJ5,
ZC3H12D, LY6H, TEKT2, OSGIN2, ORAI3, DBH, MACROD2, ECM1, TMEM170A, EPHX4, TMEM179, OR52N2, AOPEP, NLGN1, HORMAD1, CYP26B1, TKT
